Organism: Homo sapiens
Source: Harmonizome dataset LINCS L1000 CMAP Chemical Perturbation Consensus Signatures
Set type: small molecule perturbation
Association: gene-small molecule associations by differential expression of gene following small molecule perturbation
Measurement: gene expression by L1000 assay

Increased expression (215):
SPTB, CD79B, PTPRCAP, MRPL2, GYG1, S1PR4, PKIG, RPH3A, TSSC4, HNF4A, H2AC18, CEND1, TAGLN, JPH3, WDR70, PRDM16, PARL, B4GALT7, GRIN1, VPS51, TCEAL4, PLEKHO1, CARD9, IGLL1, KCNIP2,
OR10H1, TNNT3, GRM4, ACTG2, S100A5, ABHD14A, FBXL15, CCDC85B, HOXA6, SNAP91, NDUFA9, AKAP4, SEMA6B, JMJD4, XAB2, SCAND1, BRMS1, HOXD12, MT1E, CBFA2T3, GABRA1, NNAT, RALY, MXRA7, PRDM12,
HMHB1, FIBP, SURF2, MILR1, POLL, MIR124-1HG, CDH22, KCNC4, AHDC1, ANKRD2, LHPP, WSB1, FGGY, APOA4, YBX2, NNMT, SPIDR, IGSF6, LYRM1, BMERB1, ADRA2C, IQSEC3, HES2, ASB13, STX8,
ATPAF2, RIMS1, ARL6IP4, GPR45, VAX2, IL1B, SSTR5, RWDD2B, MYH13, SASH3, FPR1, CCL24, WSCD2, GHRHR, POU3F4, GRM1, P2RX3, NDRG3, PKD1L1-AS1, ADRA2B, SMYD3, FOLR3, OR2H1, RASGRP2, CLEC10A,
LCN2, CNN1, PIGQ, PELP1, F2, ADGRE2, TRIAP1, NKX2-8, BANF1, ICOSLG, ITGA8, G0S2, CRACDL, H6PD, GPR37L1, BIRC5, HUNK, NRIP2, CCL21, NFIX, TPM1, SLC52A1, AAK1, EGLN2, MYT1L,
HCRTR2, DCUN1D1, LYRM4, PRKCI, NUDT1, COX7A1, BAHCC1, TMEM106B, PRDM9, POLR2H, MEGF6, NTHL1, PRMT7, S100A13, SLC25A11, PLA2G2E, FTCD, HPD, SCN2A, RAB31, CPPED1, CAMKK2, GLB1L, APOA1, GFER,
APOA2, MMP9, APEX2, TBL3, SIPA1, SMARCD3, ELAC1, FES, LINC02249, ACTL7B, APC2, SDHAF1, UMPS, ERI3, KLF5, SOX15, HBD, SIKE1, NSG2, PPAN, AOAH, RIC8A, CLCN4, AIP, GEMIN6,
FAT2, RARRES2, DLGAP4, TMOD1, KCNJ9, MGMT, MAP4K2, GLP1R, DES, AGAP2, INO80B, AHSG, DAPK3, SMARCE1, PRICKLE3, HCRT, ARPC4, RAB11B, ST7L, TBX2, TMPRSS6, RBFOX1, SPEG, AKIP1, MRPL20,
MIIP, C1orf216, DGKZ, PCP4, THY1, VPREB1, TFR2, CADM3, HCFC1R1, CDK6, RNF25, KCNJ3, SLC4A1, MYBPH, CLDN5

Decreased expression (229):
CDK2, IQGAP1, GNE, USP6NL, HIVEP1, ZNF227, NKTR, SEC31A, KDM6A, BTAF1, TSPAN3, WNK1, DNAJA1, HSP90B1, TPR, RAPGEF2, IARS1, KHDC4, AACS, SECISBP2, GJC1, ATXN7, ADCY7, EPRS1, NUP205,
RBM5, DUSP14, LUC7L2, UPF3B, SRP14, AP3B1, RANBP2, HNRNPDL, RBBP6, MIEF1, TARS1, PRKDC, ADCY6, TCP1, GRB10, HSD17B4, TCERG1, RBM6, HNRNPA1, PDE8A, PIAS3, SRPK1, TRIP12, SON, KNTC1,
PDCD6IP, ANKRD17, MCM3AP, SF3B1, TFG, TJP1, CLIC4, RFC1, PDIA6, PLP1, PATJ, KDM3A, MAPK8, ZNF83, PRRC2C, AFF4, PI4K2A, GSPT1, NCK2, RAB9A, PDZD8, CASK, GNRH1, ARHGAP32, ATM,
CANX, SPG21, CTNNA1, ARID5B, ZNF510, HERPUD1, YBX1, SETD5, DCTD, POLR1HASP, RPN2, EIF4H, MIA, XBP1, ELP1, RBM47, ATRX, ZC3H7A, SMC1A, TRAPPC10, ZFAND5, NFX1, ZNF638, FBXL7, ZC3HAV1,
ECPAS, ZC3H11A, SSH1, AHCYL2, RSRC2, PNN, ACAD8, MDFIC, ACLY, DDX3X, KIF23, PRP4K, SMIM14, MERTK, SNX29P2, SEC63, EDRF1, DONSON, SEC23IP, GCC1, XPOT, HSPA4, RAB3GAP2, KIF14, COPA,
ANXA5, OGA, ZNF208, PNISR, UPF2, GIGYF2, AFF1, CUX1, EP400, CCNT2, AGO2, USP9X, FRYL, UBE2A, ALKBH1, LDLR, PMEL, UBAP2, LRBA, CFAP44, MTMR4, DDX5, ATP1B3, SLC7A1, TSC22D3,
MAN2A1, TMEM255A, PLD1, NACA, ZBTB40, BNIP2, TMEFF1, SCAF4, METTL3, CCNJ, HSPA5, GPATCH8, UFC1, ALG13, SEMA4D, PIAS1, PABPC3, ATF4, CPSF6, EIF6, ADAR, ZSCAN32, SPG11, IVNS1ABP, RAB3GAP1,
EFNA1, HSPA9, MYO1E, RFX5, L3MBTL1, DAP3, IGF2R, ZBTB5, PDCD4, CREG1, TMED10, POLR3E, REPS1, TMEM131, ATF7IP2, OGT, VCP, EEF1A1, GTF2H2B, SPTLC2, ALDH18A1, RACK1, FZD3, NOL8, ENTREP3,
WAPL, NPIPA1, DDX46, RHOA, PIGG, AOC2, MBTPS1, BTG2-DT, PSIP1, BTBD18, FKBP11, PPWD1, MAP2K1, FAM120A, ZNF75D, CREB3L2, LRP12, EIF5, MARS1, TAB2, HERC2, SLC25A5, RPS2, PIEZO2, RBM26,
AQR, ZNF215, MARF1, CLIP1

Set: BRD-K14207150
